Gene list: CRCGN011_HEPG2_24H:N19
Species: Homo sapiens
Database: Harmonizome dataset Carcinogenome Chemical Perturbation Carcinogenicity Signatures
Description: coumophos 19.85 um perturbation at 24 h in HEPG2 (Carcinogenome)
Set type: small molecule perturbation
Association: gene-small molecule perturbation associations by differential expression of gene following small molecule perturbation
Measurement: gene expression by L1000 assay

Increased expression (38):
- CYCS (cytochrome c, somatic)
- KIFBP (kinesin family binding protein)
- MSRA (methionine sulfoxide reductase A)
- CSK (C-terminal Src kinase)
- ABCC5 (ATP binding cassette subfamily C member 5)
- CHMP6 (charged multivesicular body protein 6)
- DCUN1D4 (defective in cullin neddylation 1 domain containing 4)
- EPN2 (epsin 2)
- NUDT9 (nudix hydrolase 9)
- MAP7 (microtubule associated protein 7)
- ABHD4 (abhydrolase domain containing 4, N-acyl phospholipase B)
- LCN2 (lipocalin 2)
- WDTC1 (WD and tetratricopeptide repeats 1)
- DYRK3 (dual specificity tyrosine phosphorylation regulated kinase 3)
- IQGAP1 (IQ motif containing GTPase activating protein 1)
- AMDHD2 (amidohydrolase domain containing 2)
- PCK2 (phosphoenolpyruvate carboxykinase 2, mitochondrial)
- JUN (Jun proto-oncogene, AP-1 transcription factor subunit)
- CTSL (cathepsin L)
- VAT1 (vesicle amine transport 1)
- ADAM10 (ADAM metallopeptidase domain 10)
- DDIT4 (DNA damage inducible transcript 4)
- ANO1 (anoctamin 1)
- SKIC2 (SKI2 subunit of superkiller complex)
- EIF6 (eukaryotic translation initiation factor 6)
- RAB4A (RAB4A, member RAS oncogene family)
- GIPC1 (GIPC PDZ domain containing family member 1)
- LOC122526780 (uncharacterized LOC122526780)
- PPP1R14B (protein phosphatase 1 regulatory inhibitor subunit 14B)
- HMGA1 (high mobility group AT-hook 1)
- DXO (decapping exoribonuclease)
- SCAMP2 (secretory carrier membrane protein 2)
- KHDC4 (KH domain containing 4, pre-mRNA splicing factor)
- CTPS1 (CTP synthase 1)
- EPS8L2 (EPS8 signaling adaptor L2)
- NSDHL (NAD(P) dependent 3-beta-hydroxysteroid dehydrogenase NSDHL)
- CEMIP2 (cell migration inducing hyaluronidase 2)
- SMIM40 (small integral membrane protein 40)

Decreased expression (57):
PCCB CCNB1 ISOC1 DNAJA3 PPP2R3C ADI1 CDKN1B GOLT1B IARS2 CCNB2 TLCD3A ST6GALNAC2 ARID5B UGDH NGRN GDF15 WASHC4 CHEK1 RRP12 TUBGCP5 HSD3B1 FIS1 DERA LILRA5 P2RY14
MYH1 PRPF4 OXA1L LOC124907782 MAP4K4 ISCU SNRNP25 RXRA CDK1 PARPBP CYP11A1 CROT TRDN FMNL3 ARAF JAK2 FBXL8 CEP152 KIF2C ARL15 GNA11 NAALADL1 E2F8 EXOSC10 SUPV3L1
RFC2 HSD3B2 TSPAN8 PTPRR PLK1 NLRP4 NUP155
